Organism: Homo sapiens
Source: Enrichr library LINCS L1000 Chem Pert
Set type: genes differentially expressed after treatment with a drug or compound
Resource: https://clue.io/

Up-regulated or higher (119):
- ABCC6 (ATP binding cassette subfamily C member 6)
- ABI2 (abl interactor 2)
- ACSL5 (acyl-CoA synthetase long chain family member 5)
- ADCYAP1 (adenylate cyclase activating polypeptide 1)
- ADD3 (adducin 3)
- ADH5 (alcohol dehydrogenase 5 (class III), chi polypeptide)
- AKAP13 (A-kinase anchoring protein 13)
- AKR7A2 (aldo-keto reductase family 7 member A2)
- AKT1 (AKT serine/threonine kinase 1)
- APMAP (adipocyte plasma membrane associated protein)
- APOE (apolipoprotein E)
- ARID4B (AT-rich interaction domain 4B)
- ATP1B1 (ATPase Na+/K+ transporting subunit beta 1)
- BAIAP2 (BAR/IMD domain containing adaptor protein 2)
- BIRC2 (baculoviral IAP repeat containing 2)
- BSPRY (B-box and SPRY domain containing)
- BTD (biotinidase)
- C2CD2L (C2CD2 like)
- CA3 (carbonic anhydrase 3)
- CAMK2B (calcium/calmodulin dependent protein kinase II beta)
- CAPN1 (calpain 1)
- CDC14B (cell division cycle 14B)
- CDKN2D (cyclin dependent kinase inhibitor 2D)
- CEP104 (centrosomal protein 104)
- CEP68 (centrosomal protein 68)
- CFH (complement factor H)
- CHAC1 (ChaC glutathione specific gamma-glutamylcyclotransferase 1)
- CLEC4A (C-type lectin domain family 4 member A)
- CLOCK (clock circadian regulator)
- CLU (clusterin)
- CPNE3 (copine 3)
- CRK (CRK proto-oncogene, adaptor protein)
- CRLF1 (cytokine receptor like factor 1)
- CSF3R (colony stimulating factor 3 receptor)
- CYP2A7P1 (cytochrome P450 family 2 subfamily A member 7 pseudogene 1)
- CYP3A43 (cytochrome P450 family 3 subfamily A member 43)
- DBI (diazepam binding inhibitor, acyl-CoA binding protein)
- DCHS2 (dachsous cadherin-related 2)
- DCLK1 (doublecortin like kinase 1)
- DDB2 (damage specific DNA binding protein 2)
- DDX4 (DEAD-box helicase 4)
- DKFZP434A062 (uncharacterized LOC26102)
- DST (dystonin)
- DTL (denticleless E3 ubiquitin protein ligase adapter)
- DUSP22 (dual specificity phosphatase 22)
- EFCAB11 (EF-hand calcium binding domain 11)
- EIF1AX (eukaryotic translation initiation factor 1A X-linked)
- ENPP1 (ectonucleotide pyrophosphatase/phosphodiesterase 1)
- ENSA (endosulfine alpha)
- ENTREP3 (endosomal transmembrane epsin interactor 3)
- EPAS1 (endothelial PAS domain protein 1)
- EPOR (erythropoietin receptor)
- ERBB2 (erb-b2 receptor tyrosine kinase 2)
- ETV2 (ETS variant transcription factor 2)
- FBXL6 (F-box and leucine rich repeat protein 6)
- FBXO7 (F-box protein 7)
- FBXO9 (F-box protein 9)
- FOXI1 (forkhead box I1)
- GPER1 (G protein-coupled estrogen receptor 1)
- GRIK1 (glutamate ionotropic receptor kainate type subunit 1)
- GYS1 (glycogen synthase 1)
- H2BC8 (H2B clustered histone 8)
- HLA-DRA (major histocompatibility complex, class II, DR alpha)
- HLA-DRB4 (major histocompatibility complex, class II, DR beta 4)
- HSPH1 (heat shock protein family H (Hsp110) member 1)
- HUS1 (HUS1 checkpoint clamp component)
- IDUA (alpha-L-iduronidase)
- IGHM (immunoglobulin heavy constant mu)
- IL6ST (interleukin 6 cytokine family signal transducer)
- INTS9 (integrator complex subunit 9)
- ITCH (itchy E3 ubiquitin protein ligase)
- JAG2 (jagged canonical Notch ligand 2)
- KCNK5 (potassium two pore domain channel subfamily K member 5)
- KLHL9 (kelch like family member 9)
- L1CAM (L1 cell adhesion molecule)
- LIN7A (lin-7 cell polarity scaffold A)
- LMO4 (LIM domain only 4)
- MAGOHB (mago homolog B, exon junction complex subunit)
- MELK (maternal embryonic leucine zipper kinase)
- MIA2 (MIA SH3 domain ER export factor 2)
- MRM1 (mitochondrial rRNA methyltransferase 1)
- MSX1 (msh homeobox 1)
- MTHFD2 (methylenetetrahydrofolate dehydrogenase (NADP+ dependent) 2, methenyltetrahydrofolate cyclohydrolase)
- NREP (neuronal regeneration related protein)
- NTRK3 (neurotrophic receptor tyrosine kinase 3)
- PGAM1 (phosphoglycerate mutase 1)
- PKP3 (plakophilin 3)
- PNLIPRP2 (pancreatic lipase related protein 2 (gene/pseudogene))
- PNP (purine nucleoside phosphorylase)
- POLR2I (RNA polymerase II subunit I)
- PRG4 (proteoglycan 4)
- PSMB5 (proteasome 20S subunit beta 5)
- PTGES (prostaglandin E synthase)
- RELB (RELB proto-oncogene, NF-kB subunit)
- RPS6KB1 (ribosomal protein S6 kinase B1)
- SPRED2 (sprouty related EVH1 domain containing 2)
- SUGCT (succinyl-CoA:glutarate-CoA transferase)
- TBC1D9B (TBC1 domain family member 9B)
- TCEAL4 (transcription elongation factor A like 4)
- TCF7 (transcription factor 7)
- TJAP1 (tight junction associated protein 1)
- TMEM230 (transmembrane protein 230)
- TXNRD1 (thioredoxin reductase 1)
- YME1L1 (YME1 like 1 ATPase)
- ZNF451 (zinc finger protein 451)
- ZNF586 (zinc finger protein 586)
- ZNF783 (zinc finger protein 783)
- ZNF787 (zinc finger protein 787)
- ZNF79 (zinc finger protein 79)
- ZNF83 (zinc finger protein 83)
- ZNHIT2 (zinc finger HIT-type containing 2)
- ZNHIT3 (zinc finger HIT-type containing 3)
- ZNHIT6 (zinc finger HIT-type containing 6)
- ZSCAN5A (zinc finger and SCAN domain containing 5A)
- ZSWIM1 (zinc finger SWIM-type containing 1)
- ZWILCH (zwilch kinetochore protein)
- ZWINT (ZW10 interacting kinetochore protein)
- ZXDB (zinc finger X-linked duplicated B)
- ZXDC (ZXD family zinc finger C)

Down-regulated or lower (138):
DPP6, ADAMTS8, CHRNA4, CAPN2, C7, DBT, E2F3, ANKLE2, GAD1, ADRB3, LPGAT1, CACNG4, ATP6V1A, CASP2, COX5B, WNT6, KCNAB1, TIMM9, BCL6, ALOX12, CUL3, ASGR2, APBA2, ANXA5, ARHGAP28,
ARL1, CAPRIN2, DZIP3, GMFG, ADGRE3, ASB4, BAHD1, GIP, PSMG1, ELSPBP1, H2AC6, IKBKE, CHI3L1, ATP2B4, CHMP6, ATP2C1, ADGRB1, CIAO3, FAM149B1, NT5DC2, ASAP3, BRD7, CDC40, ASPH, CAPZA2,
URI1, BACH1, PTPRC, KHDC4, COBLL1, MAOB, LSS, ADAM22, AP1M2, ATP13A3, PRKACA, NRAS, CFLAR, TSPAN3, HMGCS1, DNAI2, TNIP1, FKBP4, CALR, SMNDC1, GART, UBE3C, NPAS2, SYTL2, DSCC1,
CHD9, BRCA2, DTNB, APP, ME2, FGF18, CLTCL1, ALOX12B, ANKRA2, PAFAH1B3, DHCR24, ASTN1, GABRG2, ANKHD1, AAGAB, FTCD, HEBP1, CASP1, LAGE3, ESRRA, AIF1, SYK, GHRHR, IL1B, STK25,
GRAMD4, HEMK1, GUCY1A2, THAP11, CPNE6, H2AC4, HES1, NALF2, ATXN10, DICER1, ATP6V0C, DCAKD, ASXL2, RRP8, CNTRL, NTRK2, CEP85, RRS1, BFAR, CLPTM1, GDI2, FOLH1, TENT4A, EIF4EBP1, ATP6V1D,
STAT5B, ADGRB3, TRAM2, AMBRA1, ALAD, DEPDC5, ARF1, GPX7, ESR1, GFRA2, CTTN, SPEN, GAS7

Set: CPC018 MCF7 24H-cct 018159-10.0
